Organism: Homo sapiens
Source: Harmonizome dataset NIBR DRUG-seq U2OS MoA Box Gene Expression Profiles
Set type: drug perturbation
Association: gene-drug perturbation associations by differential expression of gene following drug perturbation
Measurement: gene expression by RNA-seq

Increased expression (178):
TAGLN, CDC20, SDC4, MT2A, KRT17, KRT18, TIMP1, ESM1, PFN1, ATP6V0B, KISS1, RNF145, EPHA2, CAVIN1, CSRP1, SSR3, PDLIM4, UPP1, SLC3A2, MAP2K3, ZYX, TOMM40, HMGA1, PFDN2, ARPC4-TTLL3,
NME1, PLAUR, HRNR, SMAGP, KIFC3, RHOC, SPHK1, COTL1, MORF4L2, RANGAP1, DVL1, IL24, SEMA7A, NR4A3, EIF6, ARFGAP1, POTEF, FOXD1, MT1E, QSOX1, TIMM13, CCL3, SNRPB, MAPKAPK3, DHX37,
CIAO2B, CCNB1, PXDN, PHLDA2, MFSD2B, PHC2, TGM2, CLIC1, PSMB3, PLEC, LINC02762, AUP1, EFHD2, KRTAP2-3, VGF, GNG5, ARHGAP22, TM4SF1, CD63, RPL37A, RRP9, NUDC, RUVBL2, ARC, CD59,
MAPKAPK2, NIBAN2, PLAU, ADRM1, NSUN5, VASP, TMEM171, RSL1D1, PRR11, LAMTOR1, CSNK1E, GRWD1, LSM7, TNIP1, RPS19BP1, CD274, ITPR2, MICALL1, SEC61A1, NLRP3, CIB1, GADD45GIP1, RHOF, TPST1, KCNMA1,
OSBP2, SSR4, SLC52A2, MYL9, ITPA, POLR1D, RPP21, ATG101, TWNK, NEDD4L, WDR74, PLPP2, ASL, TMEM158, KIRREL3, CD44, IFRD2, SLC7A5, ACTN4, CCL4, SCYL1, PLIN3, CSF3, BAK1, PSMD2,
MYDGF, GRINA, ARF1, SPOCD1, AEN, RPL23, USP36, RIPOR1, MRPS34, NOP16, FOSL1, MBOAT7, HGS, TRAF4, MAP7D1, EMP3, BCL2L1, BIRC5, PES1, S100A6, UBTD1, MMP14, ALPL, ETV4, EIF3C,
IMP4, RPL41, TEAD4, MAFF, TOB2, TMEM147, IMPDH1, HOOK2, BUD23, CD81, YKT6, IL11, CLMB, TSPO, SPNS1, ZNF598, SH3KBP1, EIF5AL1, PTPRF, ELOF1, EXTL3, NDUFB9, SLC39A13, CTU1, BCAP31,
PCSK7, SMTN, CORO7-PAM16

Decreased expression (242):
DHRS2, TUBB, TUBB4B, EDN2, TMSB4X, MXD3, TUBA3C, SMIM29, MAGED1, TPM1, CLPTM1L, BMP4, RRM2, CARHSP1, TRIM16, HSPA1A, TUBA1C, ARL6IP1, TMEM37, MCM5, LAMA5, PCLAF, RHOBTB3, PCLO, TUBA1B,
CALM2, PLCXD1, CPA4, ACKR3, RPS20, SMAD6, MCM6, SEPTIN2, MCM7, TUBB2B, GNAS, ERG28, ID1, TUBA1A, HAPLN1, CLU, BEX3, TYMS, TK1, CCDC102A, MCM3, C19orf81, NXN, NAP1L1, HSD17B4,
HAUS7, TP53I3, MDK, GABARAP, TUBA4A, CSDC2, CDC45, NDUFV2, NEURL1B, TM7SF3, ZNF404, TRIR, ANXA8L1, NFKBIA, ARL8A, DUT, AHNAK2, CACFD1, RASA4B, CCDC24, DGCR8, LOXL4, F2R, KCNJ3, JUND,
UCP2, CYB5A, IMPA2, SDR39U1, HNRNPD, KRT80, CDKN2D, VMP1, FLOT2, ANAPC11, DSN1, NPC2, RBP1, PPDPF, FTL, EEF1A1, GADD45B, TMEM106C, HMGB2, MMP24, HMGN3, ZXDB, PRAME, STMN1, CMBL,
KMT2E, COL16A1, C1D, TPT1, SDC2, RNF213, NRXN2, FBXO5, SOX4, RBL1, CNPY4, SERPINE1, MICALL2, DUSP28, RTN4R, FDXR, WDR76, DNAJB2, FAM111A, ARHGEF40, FSTL1, CIRBP, FEN1, AKIP1, SUPT16H,
GSTM4, TUFT1, WNK1, TCEAL2, NADSYN1, SREBF1, HBP1, HDLBP, RBBP4, FUCA2, MOV10, FDFT1, GINS2, BIN1, MTHFD2L, HNRNPDL, WNT6, LZTS1, ZKSCAN2, RPL34, MAB21L4, GLIS2, FXYD6-FXYD2, GSN, SPSB2,
MAGEF1, SPEG, ZNF467, STAG2, FOXS1, COL1A1, TARDBP, ANKRD2, CENPM, C20orf96, C11orf71, NSF, PCNA, GAMT, TOP2A, TCF19, RPL32, TNFSF9, AJUBA, NTPCR, JPT1, SMC5, ARHGEF10L, THOC6, SLC33A2,
EDIL3, CDK4, KTN1, SGCB, PALLD, FADS2, QPRT, APOBEC3B, CALM1, SSC4D, HNRNPA0, CDCA3, CDKN3, GNS, TGFBI, PPFIA1, RAB11FIP4, ANAPC15, MELK, ARL3, TNNI3, TUBB2A, SYNPO, HMGB3, PAQR4,
ATP5IF1, CTSL, TP73, TCP11L1, RING1, CEP78, CD70, LAMTOR4, ANXA10, SERPINB6, CAV1, NINJ1, PLBD2, RBPMS2, EPS8L2, CPSF7, ADD3, KIAA1671, SPARC, SAC3D1, JPH4, LMCD1, TOPBP1, RPS27L, SMYD2,
AK5, CKAP2, NOB1, NDN, DEPDC5, NDUFS1, CHMP2A, MPC2, DYNC1H1, FZD2, CLDN4, SYNC, PHGDH, CDK2AP1, CSTF2T, SEMA3B, DDX17

Set: AA-52-JS03_0.01uM
Dose=0.01uM, Combretastatin A4, Microtubule Polymerization Inhibitors targeting TUBA4A, TUBB2A, TUBA1A, TUBA1B, TUBB3, TUBB4A, TUBB4B, TUBB1, TUBB6, TUBA1C, TUBA3E, TUBA3D, TUBB8, TUBB2B, TUBA3C, TUBG1, TUBG2, TUBD1, TUBA8 (Novartis, 5351344)
Link: https://pubchem.ncbi.nlm.nih.gov/compound/5351344
